Gene list: ALDH1B1
Species: Homo sapiens
Database: Harmonizome dataset LINCS L1000 CMAP CRISPR Knockout Consensus Signatures
Description: aldehyde dehydrogenase 1 family, member B1. This protein belongs to the aldehyde dehydrogenases family of proteins. Aldehyde dehydrogenase is the second enzyme of the major oxidative pathway of alcohol metabolism. This gene does not contain introns in the coding sequence. The variation of this locus may affect the development of alcohol-related problems. [provided by RefSeq, Jul 2008] (NCBI Entrez Gene Database, 219)
Link: https://ncbi.nlm.nih.gov/gene/219
Set type: gene perturbation
Association: gene-gene associations by differential expression of gene A following perturbation of gene B
Measurement: gene expression by L1000 assay

Increased expression (249):
S100P, KYNU, SAT1, CXCL8, AKR1B10, ATF3, CEACAM6, CHP1, TFPI2, DES, DUSP5, TFF1, MAGEA3, ASS1, IRS2, TNNT1, MAP4K4, MAP1LC3B, CSRP2, PRPF4, CXCL5, STC1, MKNK2, EIF2S3, ALDH3A1,
HSPB8, H1-2, TTN, CAV2, GNAS, SORD, YBX3, AKR1C2, EGR1, CDKN1A, ACTA1, CXCL3, STK10, CAV1, NEBL, SPRR3, KLF6, H2BC5, CCL20, DDIT3, SOX4, TUBB2A, DDR2, H2AC8, ROBO1,
MAFB, MSMB, LDB3, DAXX, CITED2, PALLD, GATM, TNNC1, RHCG, RAB9A, HMOX1, NPL, RBM47, KRT13, KIF2C, KLHL24, PPP3CA, GPM6B, FXR1, DEFB4A, MXI1, PTPN4, H2AC6, KAT6B, GPRC5A,
FLRT3, SLC7A11, ATP6V1G1, MIR22HG, NR4A2, GPR137B, IL1RN, ZNF185, DAZAP2, EIF5A, CPD, CHGB, RNF167, ALDH5A1, FOSL2, GCNT3, ACTC1, PCP4, ARHGAP6, RRAGD, SERPINB4, DNAJB9, TFRC, DEFB1, COL21A1,
OPN3, PDZK1IP1, NPTXR, CYP24A1, ERP44, CYCS, BID, KLHL41, DHRS7, MAGEA12, CXCL1, STEAP1, EIF5, H2BC9, IER5, ELL2, AGR2, SHC1, SEMA3B, DHDDS, RAMP1, TESC, CNTN1, IGFBP5, GRB14,
CALB1, CKM, HSPB1, CXCL2, CNR1, ATP2A2, ZNF281, STOM, SH3BGR, KCNJ16, ALDOB, SLC7A7, RPS26, TM4SF4, SLN, PTP4A1, LAMB1, RSRC1, RAD23B, TSPAN31, HIRA, MYL1, AQP3, MID1, ZC3H13,
ACTN2, SLC7A5, HILPDA, DDX11, ACP3, CTSE, BTG1, PSCA, GSR, ITPR1, HOMER1, CHAC1, NAXD, FGG, VEGFA, CA11, TRAM1, SLC1A1, AKR1C1, BAG3, CES1, INAVA, FGF13, PMAIP1, PSAP,
ADGRG2, ARPP19, SOHLH2, SLC6A14, MARCHF6, GM2A, POPDC3, MMP10, BPHL, KLF9, RANBP9, VCL, FOXO1, SAP18, CEACAM5, UTP3, RIPK2, HSPA6, GALNT12, DNMT3B, TPP2, USP3, ATP6V1D, SLC4A1, NMD3,
GULP1, TNC, MYL11, NT5C3A, CAMK2N1, LYPLA1, AMZ2, PLAAT3, TBL1X, PRKCB, COPS2, CREG1, GSK3B, PPP1R15A, USP36, SERPINB8, OGA, KCNJ15, HCCS, BLVRB, TOMM20, KLF2, SPINK1, MRPL57, GSTA1,
IARS1, CD99, MME, SCEL, TDP2, USP9X, NPM1, SMPDL3A, PTEN, MAPRE1, RTN2, MYOZ2, CST1, ATF7IP, EIF3H, RAB5A, OFD1, TCN1, PCCA, GABARAPL1, CUX1, MITF, ITFG1, HAL

Decreased expression (249):
CXCL14, FABP4, TAGLN, ITGBL1, PIN1, COMP, VTCN1, COL3A1, SOX9, BGN, LGR5, FCER1A, ELN, MFAP2, PMP22, SFRP4, SRGN, MYB, ICAM2, LSM5, ATP6V0E2, TMEM204, AEBP1, CXCL12, CD9,
BEX1, CTNND1, TOMM34, PDGFRA, APOD, SCGB2A2, PXDN, DHCR24, ENG, DCN, NNMT, LEPR, C1QA, CDK2AP1, FBLN5, RGS4, DNAJA3, CILP, C1QB, COL9A2, CHI3L1, GLS, ARHGDIB, RECK, SCGB1D2,
TCF4, LAMP5, CSF2RB, RUNX1, SOAT1, PRKD3, CCDC92, MT1M, CTSZ, PSRC1, VPS72, ENO1, TPSAB1, PLEKHB1, KRT14, LTBP2, SERPING1, MMP7, POLR2L, PCNA, ABAT, DEPP1, MMP2, COL10A1, AMH,
KAZN, LRRC15, RTN1, MZT2A, PRG2, DACH1, CFH, FGL2, BCAT2, DKK3, PLSCR4, ACAT2, PROM1, CCN2, THBS2, PNKP, ERBB4, GCA, CXCL10, CCL19, CD36, PHTF2, LOX, ENO2, GATA2,
CCR2, FST, LIMA1, RNASE1, HCLS1, LUM, PITX3, SERPIND1, IFT57, KCTD12, DYNLL1, SNRPB, CLC, CD2, DPYD, ADH1B, XPNPEP1, LAPTM4B, CXCL11, THYN1, POLE2, LYZ, ALCAM, MCUB, A2M,
KIF1B, JCHAIN, SPHK1, CALR, DLK1, CCL8, LIMCH1, MYO6, LDOC1, ACTL6A, PLBD1, MT1E, NEK7, GALNT6, MFAP5, HLA-DQA1, ACSL5, ASF1A, DCXR, ICMT, CDKN2A, C1RL, INHBA, MEA1, LMNB1,
SOX10, CCP110, ADIPOQ, TSPO, PDLIM2, NAT1, WWP2, GATA3, ELF5, NINJ2, SELENOW, GAS6, SMAD7, AXL, ISLR, LOXL1, NEDD9, C1R, NFASC, CASP10, PDGFRB, FBLN2, NOTCH2, MCOLN1, KIF14,
NUP160, METRN, FAM171A1, ATP10A, HMOX2, TBC1D2B, RHOBTB1, IFITM2, FBN1, ASPN, SNRNP25, PNPLA6, OXTR, TYMS, AMIGO2, FANCL, PLIN1, ACTA2, ABCA8, APOC1, LY96, ABCF3, CFB, ME3, SLA,
PHACTR2, GALNT10, ARL2, S100A8, MFNG, SLC5A6, DRAM1, TIMP3, PPARG, MS4A4A, PCOLCE, NSMF, TMEM45A, ITGA2B, PDCD4, MRPL20, EMILIN1, CDC42, WDR77, AURKB, ADCY7, SH3BP4, GBP1, MT1HL1, LRP1,
SV2C, C1S, FOCAD, EFEMP1, AK5, TSPYL4, SUB1, TNFRSF25, VEGFC, TMEM106C, STAT5A, FSTL1, MT1F, SKIC3, APH1A, RAPSN, TGFB3, RBM3, SCN3A, HAPLN1, NSMCE4A, LRRC49, ETV5, TNFSF10
